Gene list: Single-Nucleus Angiogenic Neuroprotective Glia GSE157827 1
Species: Homo sapiens
Database: Enrichr library RNAseq Automatic GEO Signatures Human
Study: GSE157827
Set type: genes differentially expressed between conditions of a GEO RNA-seq study

Up-regulated or higher (250):
RP11-353H3.1, IL1RAP, NAP1L1P1, OSTN, RP11-480D4.4, ZNF763, RPL39P26, RP11-667M19.9, DCST2, TRANK1, TERT, SLC12A8, ADAD2, CIMIP6, TM7SF2, RBBP8NL, BDNF, CPA5, IL17RE, WFDC10B, CGB7, RP11-420O16.2, AC005351.1, BTF3P6, CLDN16,
H1-1, DLX4, HFM1, RP11-684B2.3, TAS2R1, CHRNA1, YBEY, RP1-200G19.1, LINC02881, KCTD9P5, RRP7BP, MTND1P6, TCAF1P1, HORMAD2, AC093166.3, FHIP1B, TRIM66, RPL36AP10, PPDPF, RP11-959F10.6, AC005539.2, ZDHHC20P3, CRYGN, SPATA19, RP11-191A15.2,
TXLNB, STBD1, RP11-528A10.2, ARSF, P2RX2, NANOGP8, C12orf42, RP11-173M1.5, OR13C1P, FAT2, RPL12P35, RP11-146D12.6, AC099799.1, LOXHD1, NXF4, CH17-472G23.1, NACAP8, AC005040.3, AC005042.2, RP11-1259L22.2, CAPN11, RP11-295B17.6, OR10A2, ENPP7P4, GBP7,
SDF4, SLC6A10P, SDHAF3, SLC25A5P5, AC004985.12, AC241585.1, PPIAP20, EEF1A1P32, AL772307.1, AP001331.1, FREM3, ZNF391, MSLNL, CFL1P5, C1orf94, RP11-379F4.1, RP11-586K12.13, SLC25A34, COQ6, PYCR2, GCNT1P3, GUSBP4, RFPL4AP3, MTHFD1, C1orf159,
TGM1, HSD17B8, OR7E161P, U82695.9, CEBPZOS, FTH1P27, MYH4, CLDN20, UCMA, OLFM2, FSTL3, VCX3A, MARCHF10, ARL13A, DHRS7B, KRT5, SKIC2, PRTN3, GPR148, AL356806.3, NPM1P33, GNG4, HRNR, RP11-375N15.1, YWHAEP1,
RP5-966M1.6, HNRNPDLP2, RP11-327I22.3, ECEL1P2, RP11-203I2.2, RP11-312B18.1, OR2L1P, CTD-2319I12.9, DYNLL1P4, ARL5AP3, SNX18P25, ENKUR, PFN3, SPAG7, AIFM2, C1GALT1P2, AC004967.7, HMGB3P11, CTRB2, FAM156A, DNAJC5G, GS1-259H13.7, ADRA1B, GPRC6A, LINC03040,
CTD-2122P11.1, CCNB1IP1, RP11-578F21.3, BRIX1, RPL23AP17, GGT2P, FETUB, GAPDHP46, AC079753.4, NXF2, HAUS7, GOLGA8J, ANKRD18DP, SCAP, KIF24, AMZ2, CROCC2, AC005077.14, CH17-260O16.1, RP11-10G12.2, HSD3BP2, HNRNPKP3, MTND4LP14, ALG1L10P, CIMAP3,
BNIP3P40, CBLN3, CH17-296N19.1, LCT, VEGFA, OR13D1, ENDOG, SERPINE2, DRC12, RP11-219A15.1, HMGN2, NAT16, SLX4IP, SLC25A29, OR2A20P, H2AZP1, ASPH, AARS2, SNCAIP, KIRREL2, TYRP1, CTD-2060C23.1, AC005041.11, PTGES3L-AARSD1, ZNF518A,
AC104057.1, PCDHGA3, NTNG1, ADAMTS20, HDAC8, CTD-2007H13.1, RP11-204C16.4, CUL1P1, SCNM1, MYH6, ECM1P2, CATSPER4, CAND2, ANKRD13C-DT, RP11-478C6.1, PHB1P7, SUCLA2P2, KB-226F1.4, FRMPD2, PGAP2, RPS26P3, TCIM, ATP1B2, CLEC4F, GGT3P,
MTND5P1, FN3K, DSG1, C1QTNF7, BUB1B, PDE10A, TMEM72, PIGZ, C1QL4, TRPV5, CALML3, GPCPD1, RPL21P121, IFT27, DUSP12P1, ZNF404, OR2M1P, USP17L6P, ZBBX, RGS11, BLOC1S5-TXNDC5, KIF25, RP11-809N8.6, NME1-NME2, KRT16P1

Down-regulated or lower (250):
AC007899.3, AC073464.7, AC087350.1, AC113404.1, ADAMTS2, AGAP1, AKNAD1, AMMECR1, ANKRD18A, ARMH2, ARRDC2, ATE1, ATXN1, B3GALT2, BCL2L1, BCL6B, BCL9L, BIK, BOLA2P3, BRD3, BRPF3, C1orf105, CALD1, CARHSP1, CDK11A,
CDK11B, CDKN2AIP, CDR2L, CEMIP2, CENPBD2P, CH17-248H7.3, CH25H, CHD1, CHST2, CNTN4, CREB3, CREBBP, CRK, CRYBG3, CSNK1G2, CTB-63M22.1, CTD-2033D24.2, CTD-2325K12.1, CWC25, CXCL3, DACH1, DCAF12, DDX11L2, DEK, DERL1,
DHX38, DKK2, DNASE2B, DNTT, DPF1, DUSP23, DYNC1LI2, DYRK2, ECM2, EGLN1, EIF2AK4, EIF2S2P3, EIF5, ELK1, ELK4, FAM167B, FAM53A, FANCC, FBXO33, FIBCD1, FOXF2, FURIN, FYCO1, GALNT6, GCLM,
GFOD1, GFRA3, GIPC3, GRAMD4P7, GUK1, GZMM, H3C6, HAL, HDGF, HERC2P3, HIPK1, HIVEP3, HLA-DRB3, HMG20B, HSD11B2, HSPE1P6, IGF1R, IL3RA, IL9, INKA2, INO80, INSR, IRAK1, JADE2, JAKMIP3,
KCTD10, KEAP1, KIF3C, KL, KLHL29, LARP7, LTF, LTV1, MAFG, MAP2K3, MAP3K2, MAP4K5, MAPK14, MAPK3, MAZ, MCEMP1, MED1, MEPCE, MGAT4B, MID1IP1, MRAS, MSMP, MTMR12, MYLIP, NBPF20,
NBPF3, NCOR1, NES, NF2, NFKBIA, NHEJ1, NKAPL, NPM1P23, NPTX1, NR2C2, NRIP2, OC90, OGFRL1, OGN, PCDH10, PDS5B, PIK3CG, PIM3, PKP1, PLA1A, POGK, POLG, PPFIBP1, PPP1R16B, PPP4R2,
PPP4R3A, PRIM1, PRKAB2, PRMT2IP, PRPF40A, PSMD11, PUM2, QSER1, RAB11FIP5, RAPGEF1, RBM17, RNF130, RNF169, RP1-13D10.3, RP1-72E17.2, RP11-10L12.1, RP11-22C11.1, RP11-241K18.2, RP11-253E3.1, RP11-383G6.4, RP11-40H19.1, RP11-439E19.6, RP11-49P4.7, RP11-693N9.2, RP13-128O4.3,
RP5-1047A19.6, RPL23AP84, RPL38P4, RPL7P19, RPSAP15, S100A12, SAMD1, SAP30L, SERHL2, SERPINA5, SESN1, SESN2, SET, SETD1A, SGMS1, SGPL1, SHKBP1, SIK2, SLC26A7, SLC35E2B, SLC38A2, SLC4A11, SLCO3A1, SMAGP, SMC5,
SMG1P4, SOCS2, SOCS4, SOCS7, SOWAHA, SRSF11, SRSF9, ST6GALNAC3, STARD7, STIMATE, SYNM, TFE3, TGM4, THEMIS, TLK2P1, TMEM109, TMEM184B, TMEM245, TMT1B, TNFRSF6B, TOPORS, TPST2, TRBV26OR9-2, TRIM51HP, TSC22D3,
TSPAN2, UBE2R2, ULK1, USF3, USP31, USP34, VPS37D, VSIG2, WASHC2C, XRN1, XRN2, ZBED6, ZBTB44, ZC3H12A, ZDHHC3, ZFP91, ZNF219, ZNF281, ZNF48, ZNF598, ZNF652, ZNF704, ZNF718, ZNF878, ZRSR2P1
